Organism: Homo sapiens
Source: Enrichr library Table Mining of CRISPR Studies
Set type: hits from tables of published CRISPR screens

Genes (12):
AFF2 ATRX KCNQ2 SCN2A TENM1 CNTNAP2 ASTN2 AUTS2 CACNA1C CHD8 ANKRD11 DLGAP2

Set: Transcript groupings efficiency asd ipscs, PMC6235011 (Table1)
Study: PMC6235011
